Set: CPC007 MCF7 24H-BRD-A47816767-10.0
Species: Homo sapiens
Database: Enrichr library LINCS L1000 Chem Pert
Set type: genes differentially expressed after treatment with a drug or compound
Resource: https://clue.io/

Up-regulated or higher (99):
STIMATE, CLDN7, CAPRIN1, PLCE1, PPIA, GADD45B, EGOT, TANK, SH3BP5, FOXG1, LOXL1, APC2, GYS1, C19orf53, CEP76, ERAL1, ZNF821, HACL2, PROM1, XPNPEP2, DDX31, BIRC2, TBC1D1, HDC, CACNG5,
ESR1, ATXN10, CPD, ACVR1, ATP2B1, TLCD3A, B9D2, HDGFL3, PKP3, SYNGR3, GUF1, ADH5, ATP6V1C1, ENC1, AMDHD2, ARL4A, HSPH1, SNCA, TCP11L1, PPP1CC, HUS1, ELAVL2, DPT, CEP72, C11orf71,
INF2, CACNG4, FBXL12, ARID5B, LILRB3, AASS, LMO4, GTF2H3, NPR2, ABCA1, APOE, PRCP, ATP8A1, FAIM, IL22RA1, JUN, IDUA, UBQLN2, FLJ42627, EXOG, NKAPD1, DDB2, HNRNPA3, ITGA8, GRN,
MS4A12, TRIM13, ADAMTS7, ARHGAP19, IDH3B, ERLIN1, OAT, GAPDH, HOMER2, DTL, MLN, BAG4, MPIG6B, CDHR1, PPFIBP2, GNL3L, VWA7, PAX4, ID3, ERGIC3, ID4, DICER1, CRY2, RENBP

Down-regulated or lower (70):
BLOC1S1 DAXX CNIH1 BCAT1 EED ELK4 LSR DEGS1 STAT5B MYL9 KIFBP EHMT1 MNAT1 ALDOA ACTB ANXA5 ASB1 EGFR ZC2HC1C COA1 CIAO3 AMD1 ATP6V1D CD86 ANKRD2
ASMT RETREG2 CDC16 ARRB2 DNAH3 CES3 ANKRD36BP2 GRK3 OPLAH FGFR2 DUSP3 GDI2 AP3S2 AFM ARAP2 CRB1 BLNK CHD3 BAD DSP CD8B DECR2 FERMT2 EML3 ACTR5
CAPNS1 HESX1 HROB ADAM5 CD84 OXCT1 NRIP1 DHX34 CCL5 CENPC GABRR2 GATA3 CASP10 TIMM17B ACRV1 MSH6 ANAPC5 GFI1B DENND3 RPN1
